# HIPK3

Organism: Homo sapiens
Source: Harmonizome dataset LINCS L1000 CMAP CRISPR Knockout Consensus Signatures
Set type: gene perturbation
Association: gene-gene associations by differential expression of gene A following perturbation of gene B
Measurement: gene expression by L1000 assay

homeodomain interacting protein kinase 3.  (NCBI Entrez Gene Database, 10114)

Increased expression (250):
XIC, AKR1C3, PCNA, HMGCS2, SLPI, ITGA6, S100A8, TCN1, SOX9, LTF, SLC26A2, FGFR3, TNS3, TXNDC9, SRC, DNAJA3, ANKRD10, DEFA4, CA2, GOLM1, GRIA2, S100A9, C3, LRRC17, MECOM,
SLC30A1, CLC, PRNP, BHLHE41, SCGB2A1, FZD6, TSC22D1, MET, SMC1A, ZNF423, LYZ, LOX, SERPINA1, SLC38A1, TGM2, TNFAIP6, CHI3L1, SLC39A14, SPRR3, UPK1B, WNT5A, XPO7, ELANE, AKR1B10, FBN2,
ALOX5, PSCA, UAP1, FABP4, AKR1C2, PTCH1, DPYSL3, CLU, RFC5, MT1M, AKR1C1, STEAP1, CEACAM8, PDGFRL, PDE8B, COPS7A, LRP12, MPO, SCGB2A2, MS4A3, SLC1A3, ABCC4, GRAMD2B, CFH, CDK14,
ACSL1, TMEM230, SFRP1, MAP7, UGT2B28, S100P, PURA, S100A12, SRGN, ID4, TRAM1, SNX7, KRT13, CANX, B4GALT5, SLC14A1, SCGB1D2, RAI14, STEAP3, ABCD3, MYOF, ATP1A2, PLTP, COL4A5, ALDH1A1,
OGN, KMT5B, NCK1, PBK, MANSC1, TCF4, PRRX1, PBX1, PTN, ME2, FGFR1, CD200, C1S, TNKS, CSRP3, SPON1, ST6GAL1, MFHAS1, NLGN4X, BCL6, SCNN1A, NPAS2, LMAN1, ATP6V1C1, IGF1,
PLSCR4, SNX5, PLCB4, DTX4, SLC9D1, CPA3, CLIP3, CAV2, FTH1, ZNF532, GABARAPL2, KIF14, TRPC1, MLF1, HHEX, CD74, BPI, SORBS1, MARCKS, TSPAN7, MGLL, THBS4, ZNF395, UBA1, CTSZ,
MSLN, KRT15, SERPINE2, ITM2C, ADAM28, CRNKL1, COL6A1, KCNN3, BRINP2, EHF, WWTR1, TMT1A, PERP, DSE, TFF3, RETREG1, EIF4G1, ADIRF, PCK1, TWIST1, SEMA3C, TUSC3, PON2, TBL1XR1, SATB2,
SUB1, CPT1A, MBOAT7, LOXL2, KANK1, RIDA, PI3, COL5A1, LRIG1, BEX1, MNDA, SCAMP1, SOX17, SRSF1, ZMIZ1, NT5E, BASP1, SDC2, NCOA6, TSPAN6, SRI, STK39, CEACAM7, CYP4F3, SCD5,
EMP1, CAPN7, FOXD1, PHC1, LHFPL2, CPD, OSMR, MATN2, CST3, SLC16A1, CAV1, ALOX5AP, HPGD, ATRN, FN1, KCNN4, EDRF1, TOB1, TMEM131, LONP2, SLC25A46, SOD2, PANK2, BID, BAALC,
LOC105375355, VCAM1, RBBP7, CNOT7, COG5, CLGN, ZBTB18, FUCA1, F5, DMD, HACD3, LEPR, PLXNB1, FAM114A1, PRKD3, GRAMD1C, PDIA4, GSR, PITX1, ANKRD6, COMMD10, RAD51AP1, BTBD3, MMP9, TSPAN1

Decreased expression (249):
RPS4Y1, LSM5, KDM5D, EIF1AY, HPRT1, DDX3Y, IGFBP2, H1-0, CAPN3, OXA1L, TMEM131L, RNF167, AQP3, RTN2, CCDC85B, ACTA2, TAGLN, TBX2, AGTR1, ICAM2, PLAAT3, SLC25A6, ATP8A1, RORA, SLC6A14,
BST2, COG7, USP9Y, RAB25, EDN1, UBB, RPL36, MOAP1, HOMER3, HSPA1A, IFITM1, CXCL14, IER2, IFI6, NUSAP1, MGP, ID3, RGS4, NEDD9, SLC47A1, NEFM, TARBP1, IFI27, LBH, DHDDS,
THY1, NVL, ASS1, CDC20, ADGRF5, NPY, LCK, PLVAP, NOTCH3, CD1E, TUFT1, SNHG32, PMEL, COL4A3, NUDT4, PTGER4, CD8A, CRIP1, EFNB2, AAMDC, BCAS3, IKBKE, H2AC25, MVP, MSRB2,
IFITM2, JPT1, ITGA4, DEGS1, PSME1, CLDN7, TMEM204, RCAN2, COCH, TM7SF2, SFTPC, SMARCD2, MX1, LAMP5, CCNB1IP1, PYCARD, GSTT1, CMAHP, BAMBI, NCKAP1L, GALC, RAPGEF5, WARS1, TESC, CD3D,
NDN, SLC39A4, NRN1, SLC16A6, EEF1D, SELENOW, TAC1, MT2A, CLPX, HLA-F-AS1, MRPS16, ISG15, REG1B, CLEC3B, CRABP2, REG1A, KLK1, RENBP, FSCN1, RNF43, CD4, SH3TC1, STMN2, PRSS8, GMFG,
JUND, ZNF593, ATP5MC2, TYRP1, EXT1, LCP1, SCO2, CD1B, PIN1, IRF7, DPP4, FES, TCTA, CRABP1, MDK, METTL9, SFXN3, CCNA2, COLEC11, CLTB, EFEMP1, CHRNA3, RASGRP2, CARHSP1, S100A14,
FXYD2, NR4A2, RSL1D1, CHAC1, PELI1, C7, POLR1D, TMC5, ENG, KLF2, IFI44, KRT2, NDUFB1, FST, CD1D, DDIT4, TUBA1A, RRS1, CEP15, MFNG, DACH1, NETO2, BPHL, PRKCQ, CD3G,
USP3, CPM, USP18, CALB1, IRX5, HMGCS1, ATP5F1D, PIMREG, NPY1R, SELPLG, SST, FOSB, SMURF2, SPEN, AKR7A3, PBX3, CA6, NPR3, ITGA8, SMAD3, ENPEP, F12, TNFRSF21, TMEM87A, G3BP1,
CD3E, KLF6, BSPRY, PLLP, DCTN5, CCNI, SARS1, CCN2, SLC3A2, CD248, DYSF, TOMM20, EIF3D, LORICRIN, HAUS4, TUBB2A, AVPI1, RBFOX1, ATP5F1E, GPR183, SLC7A5, GREM1, IFITM3, TSPYL5, NEU1,
NOTCH1, AIF1, MYO1B, PDLIM2, CD7, NOP53, DMBT1, CEBPG, DDIT3, IFIT3, COX7A1, CDH1, ARHGDIB, F2R, PHACTR1, CDSN, HYAL2, SNCA, BAHCC1, THBS1, PPIB, TTTY15, GNLY, RCAN1

Link: https://ncbi.nlm.nih.gov/gene/10114
